Organism: Homo sapiens
Source: Harmonizome dataset LINCS L1000 CMAP Signatures of Differentially Expressed Genes for Small Molecules
Set type: small molecule perturbation
Association: gene-small molecule associations by differential expression of gene following small molecule perturbation
Measurement: gene expression by L1000 assay

Increased expression (41):
ACAA1 ARL4C BASP1 CCL5 CD2 CLIC3 DAPK1 DDIT4 DUSP1 FGL2 GATA3 GLS HOPX ID3 IL32 KDM3A KLHL21 LAMP3 MPPED2 NFIL3 NFKBIA PFKFB3 PRKCQ RFTN1 RGCC
RGS2 SEMA3C SIK1 SLC7A5 SPRR1A TCF7L2 TMEM204 TNFAIP3 TNS1 TRD TSC22D3 TWIST1 USP7 VEGFA ZFP36 ZNF331

Decreased expression (49):
GULP1 CP SPP1 CD24 HTATIP2 THSD7A JUN KRT15 MYC ADIRF ADRB2 HES1 TACSTD2 PDP1 LSM5 CDK5R1 PON2 TM4SF1 HAL PMAIP1 MAGEA3 NEBL SKAP2 PTGS2 IGFBP1
KRT19 PTPRO SOX9 CAPN1 STEAP1 1060P11.3 PLAAT3 CLU DDAH1 OLFM4 LYRM1 TFPI FOLH1 AGTR1 SORL1 GDF15 MBOAT7 TCN1 TFPI2 DEFB1 FOSL1 BMP4 C3 FUT4

Gene set: BRD-U60236422_WH-4-025_MDAMB231_3_h_3.33_um
